# CPC011 VCAP 24H-zileuton-10.0

Organism: Homo sapiens
Source: Enrichr library LINCS L1000 Chem Pert
Set type: genes differentially expressed after treatment with a drug or compound
Resource: https://clue.io/

Up-regulated or higher (102):
DMWD, CEBPD, PLS1, ERG, DDIT4, CLEC16A, AFF3, ARIH1, GLP1R, GRN, ACKR4, CALB2, ARFIP2, ATRX, BTG3, CCR1, HADH, PAFAH1B1, CTBP2, SHTN1, ATXN2L, BMP10, CORO1A, DCTN5, SLC14A2,
MOG, REX1BD, PRKAG2, HTR5A, AMDHD2, HSD17B6, SIRT3, KATNA1, AKR1C2, P2RY13, DIMT1, UBE2J1, DPM2, C1orf35, NTRK2, FOXG1, MNAT1, ADH5, DYNLL1, BAIAP2, CCNA2, RETREG2, EN2, EPN2, CHN2,
APBB2, TRAPPC6A, HEXA, IFNA2, DUSP2, CD84, FN1, CFH, NUDCD3, NUP210, EDEM3, HPRT1, EPS15, CCDC144A, EPOR, APBA1, GRB10, HDAC1, ZC3H7B, CHEK1, ARHGEF3, HLF, CDKL1, TOPBP1, PTPRB,
ATF7IP, PTPN2, DNMT3L, CAPZB, F11R, ME2, DR1, APOE, BUB1, MBNL1, EED, C6orf47, LSM14A, HCRTR2, BABAM2, PROS1, CAPN6, MARS1, ADCYAP1, GPR161, ARHGAP35, ARID5B, EZH1, BAG4, ATP2A2,
DNAJB4, RPS6

Down-regulated or lower (214):
CD164, CRYBB1, HNRNPC, GFI1B, FERMT2, MAPKBP1, CABIN1, ANKRD36BP2, PRAMEF12, ADCY1, ITGBL1, DDX17, H2AC8, CHST3, TPD52L2, ARHGDIB, FRAT2, GRK3, GUCY1A2, TCEA2, TIMM17B, ARPP19, ECPAS, TMEM242, RPL39L,
COL5A1, SNCA, C7, CLTC, LPGAT1, EPRS1, GPATCH3, GNL3L, MYL9, XK, CASP10, BMP1, STAT5B, NALF2, OXCT1, SMNDC1, SLF2, KCNA2, ANKHD1, EED, SACK1E, TRAPPC13, LSR, ASS1, BAIAP3,
BCKDHB, APRT, GNB3, ATP6V0A1, ABHD2, DOK4, SPTAN1, EXOSC4, GTPBP4, BAD, ATP5MJ, CROCCP3, ARHGAP26, CLDN9, CCNC, ADM, AMH, TEAD3, BCL6, FOLR3, KCNK15, FGFR2, COX5B, PRR5, CES3,
SGF29, GK, AKR7A3, DBN1, H2AC4, ADSS2, GATA3, IKBKB, CRK, HPGDS, DUSP3, COA1, CDK1, C19orf53, CNOT3, ANKRD34C, IKBKE, TGM1, CHRNA4, CASP7, ADRB2, LINC00652, HPCA, RBM6, NPR2,
PDX1, ATP6V0A4, FCAR, IL27RA, CD86, CLK4, CYRIB, ATP8B4, AP1S1, PRKACA, UBE3B, CDKL5, AMD1, MAPRE3, ANXA3, NOS2, ADAM5, LAGE3, EXOC7, PRPF18, C2orf68, BTN3A1, HAUS6, ARAP3, ARF6,
CDC14A, CIAO3, APAF1, BTF3, CHD9, H2AC6, IL1B, CHIC2, CALCA, SYNGR3, FUBP1, ADI1, GRID2, UBE3C, GABRR2, EPHA4, PRAMEF11, PTPRK, CLEC5A, ZC2HC1C, REEP5, RRP12, FOLH1, CTTN, PSMG1,
ACTN4, GNAI1, NR4A2, GABBR2, DENR, CASKIN2, HNRNPL, CHML, PTPN21, HMGCS1, APPBP2, LRRC41, DEGS1, FXYD7, H2AZ2, KIFBP, ASIC3, ARL1, TSLIG2, IFI44L, KIAA0319L, ABCC6, ARMCX5, CNOT4, DCAKD,
PIP4K2B, ADAMTS9, GM2A, CDKN2D, HSPA1A, PLEKHH3, ARMC8, WASF3, HGF, INPP1, DNAJC6, TGFBR2, H2BC5, ACTB, ELK1, CAPN2, TENT4A, ACTR5, ADGRA2, FLI1, BLK, SHB, FGF18, AKT1, CUL9,
ADGRE3, CPLANE1, DLGAP1, GAS7, ARSD, PSME2, CES1, CDC42EP3, IFNA14, CDC16, CD47, FUT2, AP2B1, COL4A6
